Set: NDUFS6
Organism: Homo sapiens
Source: Harmonizome dataset CM4AI KOLF21J CRISPRi Gene Perturbation Atlas
Set type: gene perturbation
Association: gene-gene perturbation associations by differential expression of gene A following perturbation of gene B
Measurement: gene expression by RNA-seq
NADH dehydrogenase (ubiquinone) Fe-S protein 6, 13kDa (NADH-coenzyme Q reductase). This gene encodes a subunit of the NADH:ubiquinone oxidoreductase (complex I), which is the first enzyme complex in the electron transport chain of mitochondria. This complex functions in the transfer of electrons from NADH to the respiratory chain. The subunit encoded by this gene is one of seven subunits in the iron-sulfur protein fraction. Mutations in this gene cause mitochondrial complex I deficiency, a disease that causes a wide variety of clinical disorders, including neonatal disease and adult-onset neurodegenerative disorders.[provided by RefSeq, Oct 2009] (NCBI Entrez Gene Database, 4726)

Increased expression (221):
IRF5, TXNDC8, EPPIN, HES3, SPDYE4, CDKN2B, FETUB, FAM156B, LRG1, XCL1, SCN2B, MS4A4A, MAP1LC3C, OR2A1, NKX3-2, P2RY6, TAS2R3, GPR75, SOX1, MAP3K7CL, FAM180A, PBOV1, ADAD2, SPRR1B, SPHK1,
RPEL1, MPP4, SLC22A7, FAM9B, ZNF804B, RNASE6, RNASE7, PRSS21, LGALS2, ADH6, C3orf22, CACNB4, MS4A15, MS4A18, PSCA, S100A5, NPIPA7, BFSP2, ATOH8, MMRN1, AMBN, OR9H1, CFAP276, CABCOCO1, DNAI7,
FAM237B, IRAG2, ST6GALNAC1, OPRM1, BEND2, TYROBP, IHO1, SERTM2, SPATA31G1, SPMIP1, LINC02268, KIF1C-AS1, NHERF4, LOC122526780, GNG5B, TMEM238L, H3C14, GRAMD4, SOHLH1, DNAAF1, FMR1NB, OPN4, UTS2, CELA2A, GLIPR1L2,
PIWIL3, MYOC, SCPPPQ1, ZNF575, HNF1A, PRDM6, PKD2L1, SMLR1, ADRB1, PROZ, MAGIX, ATP4B, GATA5, OR7D2, CLEC6A, MAL, MORC1, HHATL, GLOD5, KLF2, KLHL41, RNASE13, GOLGA6A, TDRD10, NIPAL4,
IL40, AQP3, YRDC, CABP5, GP1BA, ZNF366, PCDHGB5, CH25H, SLC13A1, GP5, AMIGO1, GSTT2B, IL19, KLK11, CATIP, PSG8, LGALS12, LDLRAD1, MSMP, PLA2G2C, GAS2L2, WNT10B, OPALIN, NPY2R, IDI2,
UBXN10, FBXO40, TTC16, CDRT15L2, CYP24A1, TBX2, TPPP3, SCNN1B, PNLIP, CA5A, CCDC175, WFDC10A, SPDYE2B, GREM1, TMIGD2, ADRA1B, HTR4, OR10G4, WDFY4, SNTN, APOL6, SLC7A4, POTEJ, FGF17, OR11G2,
AGR2, KCNC2, NGB, LKAAEAR1, DMTN, PAG1, NLRP9, SERPINC1, AGR3, RORC, KLF4, KRTAP13-4, KLK1, H2BC18, DNAJC6, EEF1AKMT1, ORC2, NCOA4, DOCK11, DLG5, TSC2, GABRB2, KCNJ13, DOCK10, AGO4,
PREP, CATSPERD, PAH, CEP126, ZNF551, PHF13, ACOX1, MGST1, IFT81, RTKN2, RAB6A, RANBP6, EDARADD, ZAR1L, CKB, JUND, GPM6B, GPR153, ANGPTL1, TAMM41, PLEKHF1, CUZD1, RPRD1A, RNF212B, C4orf36,
TUT1, NIBAN1, CSGALNACT2, SEMA4A, SUPV3L1, CLDN3, HLA-DPB1, VEZT, SYCE3, FAM3D, CCDC34, THUMPD2, PSTPIP1, LRRC32, KLLN, SPOCK2, HLA-DPA1, SDC3, DNAI2, HSPA1L, RCN1

Decreased expression (101):
LRRTM2, AQP5, GDF3, C1QL3, NDUFS6, ZNF324B, MEIKIN, MYO16, RAMP1, NRGN, IL17D, SHBG, TMPRSS15, CLCNKB, GRAP2, HGD, SPINK1, CCN3, PDF, TBX10, NPIPB9, FAM43B, TEX53, FAM153A, TMPRSS11A,
SLC26A4, CTRL, CSP2, ZMYND12, LCN2, SPEF1, PDZRN4, APBB1IP, BTNL9, PCDHGB1, MBOAT4, PRDM7, SLA2, KLF5, GPRC6A, ADD1, REM2, SAP25, MYH3, MGA, MAPK1, SLC14A1, MEX3A, PHGDH, NUP62CL,
GALNTL6, DNAJB9, ANKRD34B, RORA, TM9SF2, TSPAN2, CXXC5, PMP22, SYDE2, DENND5B, AKIRIN1, HIGD1B, ARHGAP30, CREG2, SCRG1, ACTG2, NECTIN1, CTBP1, KDR, CLCC1, CBFB, C12orf75, FAM227A, FAM193A, VILL,
SLC12A5, SNX1, ADAMTS1, NCAM2, ENSA, WNT5A, DDIT4L, NME7, RAG1, ZNF491, CD70, MRRF, FRY, DDX46, RFXAP, NME1, UBQLN2, PPP6C, LRAT, DUSP3, MROH8, DHDDS, TMEM132B, ANKRD54, MCMBP,
ZNF630
